Set: Tandem Insulators Contacts Topological GSE138646 2
Species: Mus musculus
Database: Enrichr library RNAseq Automatic GEO Signatures Mouse
Study: GSE138646
Set type: genes differentially expressed between conditions of a GEO RNA-seq study

Up-regulated or higher (250):
2810459M11Rik, Abcc9, Abhd4, AC139131.1, Adcyap1r1, Adgrg1, Ahsg, AI837181, Alb, Apmap, Atmin, Aurka, B430305J03Rik, Babam2, Bard1, Bckdha, Bcl7b, Brca1, Brd4, Ccdc86, Ccl21f, Cdc42ep1, Cdk6, Celsr1, Cemip2,
Cenpm, Chic2, Cited2, Ckap2l, Clp1, Cntfr, Cox7a2l, Crkl, Ctdsp2, Ctdspl2, Cwc25, Dazap2, Dcaf10, Dct, Ddt, Ddx28, Ddx3y, Derl1, Dlx5, Dmrtc1a, Dnajb12, Dtl, E2f2, Eda2r, Edar,
Eif2a, Eif2s3y, Emc8, Erbin, Eva1c, Exo1, Ezr, Fam167a, Fastkd3, Fbl-ps2, Fdxacb1, Foxj1, Foxm1, Foxo3, Ftl1-ps1, Gab1, Gapdhs, Garem2, Gas1, Gata2, Gli1, Gli2, Gli3, Gm10036, Gm10052,
Gm10076, Gm10221, Gm10288, Gm10493, Gm13167, Gm13461, Gm13889, Gm14150, Gm14388, Gm15429, Gm15501, Gm15725, Gm15801, Gm18150, Gm18529, GM20499, Gm20521, Gm2541, Gm28439, GM29106, Gm6649, Gm7331, Gm7729, Gm8783, Gm9385,
Gna13, Gper1, Gprasp3, Gsx2, H1f10, H1f2, H2ac18, H2ac23, H2az2, Heg1, Hmgn2-ps1, Inhbb, Insig1, Irs2, Itpa-ps1, Jmy, Kat14, Kbtbd2, Kcne5, Kremen1, Kxd1, Litaf, Lsm6, Ltbp3, Maml2,
Maml3, Mapk1ip1l, Mcm9, Mettl25, Mex3c, Mfge8, Mid1ip1, Mt2, Nacc1, Ndufs3, Nek2, Notch1, Notch2, Nploc4, Nrarp, Nsl1, Nsun3, Nt5m, Patl1, Pcdha3, Pcdha7, Pcdhb14, Pcdhb3, Pcdhb4, Pcdhb5,
Pcdhb7, Pcdhb9, Pcdhgb5, Pcdhgb8, Pcdhgc3, Pcid2, Pclaf, Pdgfrb, Peg10, Peli2, Pex14, Pgam1-ps2, Phgdh, Pithd1, Plp2, Pnpla2, Pom121, Praf2, Prorp, Proser1, Prr14, Pygl, Rab8b, Rasgef1b, Rbm15,
Repin1, Rev1, Rfk, Riox1, Rlf, Rlim, Rnaset2a, Rnd2, Rnf144a, Rnf26, Rpl17-ps5, Rpl27a, Rpp30, Rps13-ps2, Rps6-ps4, Rpusd2, Samd8, Serp1, Serpina1e, Sgo2a, Siah1b, Slc25a53, Slc35a4, Smndc1, Smo,
Sox2, Sox21, Sox3, Sox9, Sp3, Spata13, Spata2, Spred2, Srrm1, Ssbp4, Sstr2, Stc2, Stil, Susd6, Tab1, Taf10, Taf9, Tbc1d15, Tfdp2, Tgif2, Thoc3, Ticrr, Tmem106c, Tmem248, Tmem98,
Tsc22d2, Ube2n-ps1, Unc119b, Usp38, Usp39, Utp4, Uty, Vps37c, Wbp1, Wbp11, Wwtr1, Ythdf1, Zbtb42, Zc2hc1c, Zdhhc7, Zfp112, Zfp275, Zfp652, Zfp703, Zfp869, Zfp871, Zfp955a, Zkscan17, Sp2, Zxdb

Down-regulated or lower (250):
Zdhhc9, 1600014C10Rik, Pcnx1, Usp24, Zdhhc17, Plch2, Zzef1, Slc4a2, Rev3l, Zfp276, Pkd2, Dhx36, Snapc3, Sh3d19, Pigb, Trub1, Ncbp2, Ice2, Dock3, Wdr11, Ccdc137, Tmem260, Impdh1, Ubr1, Lrrfip1,
Tmppe, Znhit6, Gfm2, Dcaf17, Rbm5, Aamp, Ophn1, Pus7, Mapk1ip1, Ythdc2, Grin2b, Pank4, Ank3, Dop1b, Stat2, Galk2, Adcy6, Fgd4, Rttn, Gtf3c3, Cd200, Rfx3, Mrpl49, Lrrcc1, Dhx57,
Tpra1, Dynll1, Ankmy2, Zc2hc1a, Pcyt2, Bicdl1, Wrn, Bltp1, Zfp524, Kif3a, Psen1, Zfp40, Araf, Atrx, Prpf38b, Dnajc13, Prrg3, Chd6, Ryr3, Xpnpep3, Myo9a, Pfkp, Borcs8, Prkag2, Tardbp,
Dnase1, Ascc2, Fbh1, Agps, Skic8, Trpm7, Atp2c1, Gripap1, Taf1, Rint1, Swt1, Noc3l, Snx22, Dhrs7b, Exoc6, Scyl1, Mrpl19, Papola, Mtrex, Ints3, Cmah, Itpr1, Abcb6, Pcdh15, Klhl1,
Nagk, Mdn1, Zfp1008, Tfrc, Stmn4, Hmgcs1, Cars2, Purg, Madd, Ankrd16, Brd7, Lonrf2, Grik2, Trim3, Ddx17, Tubgcp6, Hook1, Sra1, Timm9, Camk1, Ogt, Hid1, Decr2, Atr, Mat2a,
Hps3, Vezt, Snupn, Surf2, Rubcn, Donson, Bfar, Radil, Gpr162, Npepps, Ppp1r21, Nrbp1, Stk38, Coro1a, Atp8a1, Ttf2, Timcc, Macf1, Bms1, Agk, Flnb, Dip2a, Ppfia2, Rassf1, Ppil3,
Stbd1, Hltf, Mon2, Pkd1, Cyb5a, Celf6, Nvl, Tro, Gale, Dnaaf9, Pigu, Pde6d, Prpf4b, Nsdhl, Zfp638, Pnpla6, Smarca1, Klhl3, Sqle, Herc1, Cpsf2, Dst, Gria2, Uba6, Lepr,
Ank1, Dhx29, Pcdha12, Pds5b, Armc2, Gramd2a, Heatr5b, Celf4, Rif1, Tdrd7, Ptcd3, Cacna1d, Zfhx2, Tcaf1, Sepsecs, Aebp1, Aplf, Zim1, Adarb2, Ushbp1, Mettl8, Fer, Srsf11, Vps50, Pmvk,
Herc2, Rusc1, Thoc2, Cmas, Mccc1, Bean1, Bdp1, Htt, Cyp51, Wdr48, Ddx51, Snx7, Zfyve16, Clcn7, Taf2, Rpusd4, Pcdha11, Camkk2, Twf2, Tsc1, Chuk, Dcun1d2, Trappc12, Fbxo41, Atp11a,
Sltm, Nbas, Brat1, Magi3, Wdr47, Mettl28, Slc39a14, Slc4a1ap, Trpv2, Cacna2d2, Sugp2, Adam19, Ptdss2, Mcph1, Tmem150c, Szt2, Stard9, Banp, Degs2, Snrnp70, Nemf, Sec24c, Cacna1b, Nherf2, Ggcx
